# Transdifferentiation Resistance Castration-Resistant Prostate GSE92721 3

Organism: Mus musculus
Source: Enrichr library RNAseq Automatic GEO Signatures Mouse
Set type: genes differentially expressed between conditions of a GEO RNA-seq study

Up-regulated or higher (250):
S100a11, Cldn7, Tnfsf10, Aspa, Ctss, Tlr4, Panx1, Runx1, Lad1, Ckmt1, Mpeg1, Gm7582, Mia2, Sp110-ps1, Slc25a48, Ephb6, Gadd45b, Alpk1, GM17420, Pml, Arhgap27, Lfng, Itprid1, Ttyh3, Tifa,
Acp5, Lrrfip1, Cxcl17, Obp2a, Sppl2a, Naip2, Wdr72, Mgat3, Helz2, Xdh, Nupr1, AIM1, Serpinb5, Cdkn2a, Tmem98, Lgr4, Luzp1, Cxcl15, Pgk1-rs7, Pld2, Slc12a7, Tcirg1, Lasp1, Rpl34-ps1, Lama5,
2900026A02Rik, Lrch1, Fam107b, Plekha2, Zfp809, Cttn, Cnot6, Relb, Plxna1, Jakmip1, Ptgfrn, Irak4, Sp100, Mvp, Atp10b, Enc1, Ppp1r3b, Slc60a1, mt-Atp8, Prmt2ip, Nfkbie, Tjp3, Ephb3, Tanc1, Csprs,
Arpc1b, Kcnk5, Krt4, Klf3, Sult1c2, Bcl3, Vill, Epha4, Pgap6, Mdfic, Trim56, Uba7, Galnt4, Anxa1, Col25a1, Lgals3, Entpd8, Shisa5, Cx3cl1, Mab21l4, Sdcbp2, Abca1, Itgb8, Ctnnb1, Fam124a,
Lrg1, Cbr2, Vtcn1, Cyp2d10, Rnf186, Klf5, Nedd9, Tmprss4, Btg2, Arl4c, Arsb, Tacstd2, Ccdc148, Znrf1, Gm38303, Anxa3, Slc4a7, Abcg1, Als2cl, Slc25a24, Flnb, Pam, Traf4, Plekhg1, Cxadr,
Arg1, Pde7a, Pkm, Gm12338, Prag1, Gsdmc3, Dsc3, Trim31, Runx2, Parp14, Mif, Nfkb1, Fosl2, Gsto1, Gsdmc2, Tfrc, Gsdmc4, Tlr3, Krt14, Tap2, Pstpip2, Isoc1, Ly6c1, Clic1, Fat1,
Ly6a, Sp110, Pik3cg, Stat3, Gm2619, Dhrs3, B4galnt2, Man2b2, Tmem131, Dmbt1, Epsti1, Il10rb, Clcn2, Nbeal2, Slc39a4, Fam3c, H2ac7, Elf3, Serpina3n, Sp140, Macc1, Gipc2, Cdh1, Cnnm4, Kcne3,
Tgfbr2, Tprn, Klf10, Psmb8, Slc40a1, Gm2666, Tead4, Irf2bp2, Gm10443, Themis3, Frrs1, Clip4, Rasa2, Sptlc2, Ctse, Mal2, Klra17, Ahcy, Abhd17c, Dnaaf9, GM15662, Sema3f, Lpcat4, Dag1, Eno1,
Stx19, Reg3g, Lgmn, Gm7609, Cyp2f2, Zmiz1, AC168977.2, Apobr, Myo6, Kif19a, Trim25, Elf4, Sorbs3, 2200002D01Rik, B3gnt3, Tspan14, Ppp1r9a, Nfkb2, Noxo1, Dapl1, Nt5c2, Itgb4, GM10974, Plcg2, Il33,
Zbtb7c, 5830417I10Rik, Clmn, Ctsh, Abcg5, Mapk13, Capza1, Tmem63a, Ihh, Krt15, Tmem176a, Zdhhc13, Dtx3l, Plekhg3, Ccn2, Oplah, Lgals3bp, Cd44, Naip5, Sp140l2, Padi4, Plxnb2, Plekhb2, Parm1, Sgpl1

Down-regulated or lower (250):
Mcrip2, Gm8797, AK157302, Gle1, Ptgs1, Pycr2, Dohh, Sfxn2, Rpl10, Gm9625, Derl3, Trabd, Gm13456, Aldh7a1, Stx18, Ern1, Impdh1, Magt1, Synpo2, Cnpy2, Dpm1, Rplp0, Bkgd, Slc25a28, Rpl31,
Tspyl2, Rhbdd3, Nphs1, Gnmt, Gm8199, Rnf149, Akr1b1, Dgcr6, Phf20, Lamc3, Bglap3, Aldh18a1, Kars1, Ahcyl, Sgms2, Serp1, Stat5a, Ccdc167, Tor1b, Ufl1, Pi15, Cars1, Camsap3, Pck2, Msra,
Gm4149, Rpl14, Dbt, Gm8730, Srm, Sybu, Wdr45, Eif2s2, Slco4a1, Srp54a, Mrgprc2-ps, Slc7a1, Mrgpra9, Macrod1, Gpt2, Acta1, Acad8, Gm17131, Ap4s1, Iscu, Zdhhc3, Pecr, Axin2, Insig1, Cox7c-ps1,
Gm4540, Atp13a2, Kyat3, Ift46, Zfp9, Rcn1, Rps27rt, Fau, Ppp3ca, Ifrd2, Msrb1, Cux2, Gid4, Gk5, Nomo1, Tmem47, Ssr3, Mlxipl, Gm10182, Gga2, Atp5mc2, Get4, Rps28, Rps7, Col4a6,
Uba5, Ergic2, Mcfd2, Sema3c, Tspyl4, Gm13722, Pla2g12a, Arl3, Trmt112, Gata3, Gm9726, Lypd6, Oat, Sec61g, Cacnb2, Bhlha15, Grk1, Nop53, Tmem160, Rpl32, Atp12a, Eef2k, Eif2b4, Ehhadh, Slc25a29,
Pex5, Aldh2, Lars1, Pomgnt1, Aass, Rps27a-ps3, Timm17b, Sugp1, Sec61b, Tpd52l1, Prdx6-ps2, Bckdk, Tmem97, H13, Olfm1, Satb1, Gm5822, Spcs3, Ankrd24, Plpp5, Hhip, Gm3375, Plcb4, Polr2j, Rpl36a,
Gm15427, Ift20, Yipf2, Phf1, Acrv1, Rab3gap1, Rpl12, Ndufb4, Rpl36-ps12, Smpd2, Ptprq, Gm10241, Or51ab3, Yif1b, Gm11868, Larp4, Khdrbs3, Rps23, Mars1, Rpl9-ps7, Gstz1, Coq8a, P4htm, Krtcap2, Clpp,
Mthfd2, Mrap2, Asns, Sars1, Fkbp11, Pfkm, Gstm2, Dixdc1, Rpl27, Asb16, Mt2, Tfdp2, Anxa6, Rpl5, Gcdh, Rps14, Bet1, Lman1, Rps16, Gars1, Deptor, Gm9761, Pcp4l1, Nxpe3, Sox12,
Pde8b, Mrgpra6, Rps21, Ldhb, Prkab2, Psen2, Ppp1r36, Fam169a, Srpra, Ssr4, Rpl27a, Atf4, Hint1, Bcas3, Eef1d, Polr2e, Rffl, Fam8a1, Tmem214, Rabac1, Adrm1b, Rpl38, Ankrd46, Abi2, Preb,
Rpl37rt, Atf5, Eif1ax, Tmed2b, Hdac10, Slc39a7, BC003331, Psat1, Sod1, Id3, Manf, Zfp488, Gm10709, Gata3os, Bckdha, Tma7, Slc7a5, Klf15, Gm11894, Tmem65, Rpl35rt, Rpl35a, Uba52, Eef1akmt3, Gm6594

Study: GSE92721
